Set: BBC3
Species: Homo sapiens
Database: Harmonizome dataset CM4AI KOLF21J CRISPRi Gene Perturbation Atlas
Description: BCL2 binding component 3. This gene encodes a member of the BCL-2 family of proteins. This family member belongs to the BH3-only pro-apoptotic subclass. The protein cooperates with direct activator proteins to induce mitochondrial outer membrane permeabilization and apoptosis. It can bind to anti-apoptotic Bcl-2 family members to induce mitochondrial dysfunction and caspase activation. Because of its pro-apoptotic role, this gene is a potential drug target for cancer therapy and for tissue injury. Alternative splicing results in multiple transcript variants. [provided by RefSeq, Dec 2011] (NCBI Entrez Gene Database, 27113)
Set type: gene perturbation
Association: gene-gene perturbation associations by differential expression of gene A following perturbation of gene B
Measurement: gene expression by RNA-seq

Increased expression (219):
HTR3C HOXB1 CYP4B1 RNASE9 PMCH FAM9B GABARAP HIC1 ABCA6 AWAT2 HMX3 ZAP70 PRDM13 BFSP2 LBX2 MISP RNF113B SLAMF6 APOA5 NDP ASZ1 GPR84 CLCA1 FGFBP1 SYTL4
PCK1 NR0B1 HEPACAM TAS2R43 EDDM3A BANF2 ORC4 ASCL1 SLC12A3 OCSTAMP HEPACAM2 CD79A SHC2 CES5A GJA10 RS1 DDN ARID3C SSTR1 CELA3B DCAF4L2 TEX13A ASB15 ROBO4 SDR9C7
XAF1 ADGRE1 SLC22A13 SLC15A4 SLFN14 SPP2 MAL TNFRSF9 TRIM60 CCIN OASL ARSF TNIP3 TAL1 GPR21 TAS2R1 FABP2 GABRA6 FOLR2 NKX2-5 CTRC CFI NT5C1A DLX2 SYNGR4
DMRT2 CFAP97D1 MAB21L4 GK3 SST IQCF3 C8orf89 SULT1B1 DHH ARX P2RY10 PCDHGA3 SLC38A3 CFAP107 FAM240A OPALIN C4B LOC124901872 CIMIP2B SERPINB5 C3orf85 SPDYE8 TYR LGALS12 TBC1D3I
FAM240C PFN4 LYPD8 PSG9 PSG6 NPHS2 C10orf71 TMEM207 OR51V1 LRRC46 ENDOU SAG TFAP2A BDKRB1 SLC25A52 OR9Q1 DOK2 OR3A3 PLA2G4E AGR2 GRAP ZNF705B USP17L2 ADRB1 IQCF2
IQCF1 WFDC6 GML BPIFB4 KAZALD1 KLHL41 SCML4 GBP6 ZNF726 BTNL3 RD3 SMLR1 GP2 ABCC12 ERICH4 AKR1B10 FUT6 CYP2E1 BCL2L15 UEVLD HTR2C DEPDC4 GUCD1 LY6L CEP290
MAPK11 CDC45 EAF1 ARL5B CDC42SE1 ZNF223 GNA14 XRCC4 ALX4 PRDX4 HELZ2 ZSWIM6 BBS9 SYT15 SPATA22 ASB9 TEX12 CHRNB1 CHRNG KCNA7 MPIG6B SCARA5 CTXN2 BIRC6 KCTD2
EXTL1 SRSF10 APOM PLPPR5 FAM120B CRY2 CABP4 CRELD1 AASS MOGS CCL26 PPM1K C7orf57 ADGB KLHL8 GPC4 ATP11A RASA3 KLHDC7A DUSP14 SEPTIN5 ZNF319 NAA60 SLC38A7 ULK2
MMP2 ZMAT1 PDGFD THOC1 DCLK1 DAAM1 C15orf61 GPR141 PSMD13 MACIR GLIS3 MCM10 PROKR1 KCNJ10 FAM219A BBS7 MAU2 EPHX3 MTHFD2

Decreased expression (99):
AKR7L, KLRK1, OR51B5, ANXA1, SIN3B, ALLC, MAGEB17, GNG8, PRR4, POF1B, RAB7B, IRX5, CATSPERH, SLC26A4, ADAMTS15, AGTR1, HRH1, PAX3, PBOV1, CD300LG, PCDHB14, ADAMTS19, MYH1, AVPR1A, SCD5,
MDFIC2, HGD, STYXL2, CRYBA1, ZFP92, EGR2, GABRR2, EVPLL, ADAM2, F12, TMC4, PGBD2, NELL2, ANKRD10, CLSPN, TRIM16, ARL6, FNDC7, LGALSL, MTHFD2L, AP2A1, OSCP1, CYC1, TP53I11, TDP2,
SATB2, S100A16, BBC3, RHBDD1, MTTP, RNF212B, BCL11B, JARID2, ADGRG5, JTB, EVA1C, REXO1, ZNF32, NUMBL, SLC38A2, AKR1C2, MED20, CLNK, CYS1, R3HDM2, PDE7A, KIAA1549, CNP, DPYSL2, CD9,
RNF145, NEK6, SULT2B1, COL6A6, STRA6, SPMIP8, CCDC192, SLC12A8, ALAS1, LAMC2, NRM, CENPU, SGSM2, TPD52, TXN2, DUSP4, PRDM7, MRE11, AKR7A2, TTLL3, GOLGA6L7, YIPF2, IL18BP, FDFT1
